Gene list: LJP005 HS578T 3H-BYL719-10
Species: Homo sapiens
Database: Enrichr library LINCS L1000 Chem Pert
Set type: genes differentially expressed after treatment with a drug or compound
Resource: https://clue.io/

Up-regulated or higher (42):
- ADD3 (adducin 3)
- CA2 (carbonic anhydrase 2)
- CASP10 (caspase 10)
- CDH11 (cadherin 11)
- EGR2 (early growth response 2)
- ENPP1 (ectonucleotide pyrophosphatase/phosphodiesterase 1)
- EPS8 (EGFR pathway substrate 8, signaling adaptor)
- FNBP1 (formin binding protein 1)
- FZD7 (frizzled class receptor 7)
- GLUL (glutamate-ammonia ligase)
- GPM6A (glycoprotein M6A)
- GUSBP11 (GUSB pseudogene 11)
- HOPX (HOP homeobox)
- HS3ST1 (heparan sulfate-glucosamine 3-sulfotransferase 1)
- ID4 (inhibitor of DNA binding 4)
- IFI44 (interferon induced protein 44)
- IFI44L (interferon induced protein 44 like)
- ITGBL1 (integrin subunit beta like 1)
- KRT6B (keratin 6B)
- MARCKSL1 (MARCKS like 1)
- MEF2C (myocyte enhancer factor 2C)
- MINDY1 (MINDY lysine 48 deubiquitinase 1)
- MMP7 (matrix metallopeptidase 7)
- MYBPC1 (myosin binding protein C1)
- POU2AF1 (POU class 2 homeobox associating factor 1)
- PRKCB (protein kinase C beta)
- PRNP (prion protein (Kanno blood group))
- PSD3 (pleckstrin and Sec7 domain containing 3)
- PSPH (phosphoserine phosphatase)
- PTN (pleiotrophin)
- RAB40B (RAB40B, member RAS oncogene family)
- SEL1L3 (SEL1L family member 3)
- SELENOW (selenoprotein W)
- SERPINE2 (serpin family E member 2)
- SFTPA2 (surfactant protein A2)
- SFTPB (surfactant protein B)
- SMARCA2 (SWI/SNF related BAF chromatin remodeling complex subunit ATPase 2)
- SOX4 (SRY-box transcription factor 4)
- SUV39H1 (SUV39H1 histone lysine methyltransferase)
- TANK (TRAF family member associated NFKB activator)
- TNFAIP6 (TNF alpha induced protein 6)
- UBE2J1 (ubiquitin conjugating enzyme E2 J1)

Down-regulated or lower (31):
- ADH1B (alcohol dehydrogenase 1B (class I), beta polypeptide)
- AQP3 (aquaporin 3 (Gill blood group))
- BHLHE40 (basic helix-loop-helix family member e40)
- CCND3 (cyclin D3)
- CD24 (CD24 molecule)
- CDC25A (cell division cycle 25A)
- CHGB (chromogranin B)
- CYB5A (cytochrome b5 type A)
- DACH1 (dachshund family transcription factor 1)
- DDC (dopa decarboxylase)
- EPHX1 (epoxide hydrolase 1)
- FADS1 (fatty acid desaturase 1)
- G0S2 (G0/G1 switch 2)
- GATA3 (GATA binding protein 3)
- GCH1 (GTP cyclohydrolase 1)
- GRIA2 (glutamate ionotropic receptor AMPA type subunit 2)
- HMGCS1 (3-hydroxy-3-methylglutaryl-CoA synthase 1)
- IDI1 (isopentenyl-diphosphate delta isomerase 1)
- INSIG1 (insulin induced gene 1)
- JMJD6 (jumonji domain containing 6, arginine demethylase and lysine hydroxylase)
- LDLR (low density lipoprotein receptor)
- LPL (lipoprotein lipase)
- MMD (monocyte to macrophage differentiation associated)
- NEBL (nebulette)
- NNMT (nicotinamide N-methyltransferase)
- PFKFB3 (6-phosphofructo-2-kinase/fructose-2,6-biphosphatase 3)
- SCD (stearoyl-CoA desaturase)
- SCGB2A2 (secretoglobin family 2A member 2)
- SLC7A6 (solute carrier family 7 member 6)
- SNAP25 (synaptosome associated protein 25)
- STXBP1 (syntaxin binding protein 1)
